# Trem2 Anti-Inflammatory Suppressed Pro-Inflammatory GSE157891 1

Organism: Mus musculus
Source: Enrichr library RNAseq Automatic GEO Signatures Mouse
Set type: genes differentially expressed between conditions of a GEO RNA-seq study

Up-regulated or higher (250):
Cd79b, Arhgef4, Cdca5, Rnase2a, Zfp518a, Zfp862-ps, Ptgir, Zfp609, Gm5995, Nova1, Sft2d2, Nabp1, Anpep, Heph, Chd2, Cytip, Ambra1, Jak2, Treml6, Pear1, Pard6b, Nck1, Retnla, Sde2, Preb,
Fbn1, Matk, Mmp12, Man1a, Stk4, Fmnl2, 2810408A11Rik, Tecta, Synrg, Cd274, Il27ra, Igf2r, Ap2m1, Atp6v0a1, Gucy2g, Ptgs1, Enpp1, Chil3, F830045P16Rik, Cd84, Mical2, Sufu, Adcy9, Prps1, Gk,
Bap1, Slc9a7, Map3k12, Myc, Itgb3, Lrp12, Rhbdf2, Tro, Prrg1, Sec14l1, Bub1, Taf5l, Azin2, Spats2l, Gon4l, Dnajc13, Aplp2, Flt1, Tfrc, Dse, Metrnl, Nup54, Ift70a2, Ppp4r1, F5,
Nusap1, Ccl9, Reep3, Glb1, Nlrc4, Clec7a, Rabep1, Tmed2b, Fam53b, Bmp2, Syde2, A930018M24Rik, Zkscan1, Galnt10, Klf15, Zscan20, Tmem106a, Camta2, Mrtfb, Smap2, Tmem273, Atl3, Clec4a3, Cntfr, Gm7008,
Ndc80, Prkcd, Wdhd1, Myo19, Ccdc39, Cblb, Snx7, Nxpe3, Mfsd12, Zbtb1, Egr2, Pnma2, Selenbp1, Lrrc27, Lig1, Ccnj, Dnmt3a, Spart, Cd36, Cep55, Rel, Suv39h1, Mettl13, Fcsk, Tbc1d4,
F8, Tmem144, Cd248, Zmat1, Slc2a9, Adam9, Nfil3, Zbtb44, Top3a, Pcdhb16, Rhoh, Creb3l3, Bcl2l11, Lgals3, Incenp, Abcg1, Znrf2, Plk3, Anxa4, Fchsd2, Klhl20, Gm45140, Dusp7, Socs2, Pigz,
Bltp3b, Slc30a7, Smg5, Snx8, C3, Niban2, Rps6kc1, Rcbtb1, Ndc1, Hivep1, Rnf19b, Fyn, Hfe, Cd74, Plk2, St8sia1, Otud4, Gatm, Rxra, Mcm4, Oma1, Mrc1, Prkg1, Acss1, Rnf125,
Ddhd1, Ms4a4a, Ak2, H2ac23, Arg2, Ubqln4, Pla2g4a, Pparg, Ptger2, Gm6501, Rad50, Pacc1, Rims2, Rab8b, Mtmr1, Pecam1, Baiap2, Klhl33, Cd200r1, Bcar3, Oas2, Timp2, Xlr4b, Traf5, Atp6v0d2,
Pgap2, Med23, Mlxip, Nit1, Eno3, Fbxl7, Ccl7, Zmpste24, Sack1d, Ttc33, Zfp991, Wdr25, Ercc5, Slc45a3, Cnr2, Slc7a2, Cdan1, Il20rb, Enox1, Tspan33, Ash1l, Itgax, Tnfsf12, Ajm1, Slc12a2,
Tctn3, Mms19, Mios, Tlr8, Ripk3, Gvin3, Cd83, Ccr5, Ankrd34a, Cd300lb, Tmem26, Mms22l, Cmbl, Ltc4s, Lrrn1, Cdkal1, Fam20c, Fcgr2b, Slc26a2, Zfp397, Nt5dc1, Tpr, Socs1, Dhrs3, Zfp239

Down-regulated or lower (250):
1500011B03Rik, Acp5, Aff3, Agbl2, AI854703, AIM1, Akap11, Akr1c12, Alg11, Alox5ap, Apoc2, Arhgef17, Arhgef25, Arl6, Atg16l2, Atp8b2, AW554918, B3galnt2, B4galt3, Bambi, Bex3, Bptf, Brdt, Ca8, Calcrl,
Ccdc160, Ccl3, Ccnt1, Cd14, Cdk14, Cdk5rap1, Celsr2, Cgref1, Chrdl1, Chsy1, Chtf18, Clcf1, Clec4d, Clec4n, Cmtm4, Col8a2, Col9a3, Cpeb4, Cry2, Cspp1, Cwc25, Cxcl14, D630003M21Rik, Daam1, Dalrd3,
Dcp1a, Ddx11, Depdc5, Dgkh, Dio2, Dkk2, Dlg5, Dmap1, Dnajc15, Dohh, Ece1, Eepd1, Esm1, Fam171a1, Fam53a, Fcrl1, Filip1l, Fos, Fpgt, Fpr1, Fxyd2, G6pc3, Gabbr2, Gale, Galnt16,
Gbp3, Glis1, Gm14567, Gng3, Gpsm2, Grk6, Hmgb2, Hmgxb3, Hp, Hpgd, Hs3st3a1, Hs6st1, Hspb2, Ifi47, Ifit3b, Ift56, Ighmbp2, Il13ra1, Il17ra, Inpp5f, Invs, Ipo13, Iqce, Itga3, Kdm1b,
Kirrel3, Klhl12, Kremen1, Lcn2, Lemd3, Lims1, Lratd2, Lrrc1, Macrod1, Maged2, Map2k1, Map3k5, Mbtd1, Mettl17, Micu3, Mpc1, Mrm2, Ms4a6b, Msrb1, Mthfd2l, Mtmr6, Mturn, N4bp2, Nelfb, Net1,
Nfatc2, Nfkbiz, Npas2, Nphp1, Nprl3, Nr4a1, Nrarp, Nt5c2, Nwd1, Orc4, Osbpl3, Pcdhga10, Pcdhgb2, Pcyox1, Pde1b, Pik3c2a, Pitpnm2, Pkig, Pla2g7, Plcxd2, Plpp1, Plscr1, Plvap, Polb, Poldip2,
Polr1e, Ppcdc, Ppm1f, Prmt2ip, Prmt5, Prmt6, Procr, Prrg4, Pstpip1, Ptges, Rab33b, Rab34, Raf1, Rarb, Ric8b, Rictor, Rimklb, Rlbp1, Rln1, Rnd1, Rnf146, Rora, Sall3, Sart3, Satb1,
Scn3b, Sephs2, Serpinb2, Serpine2, Sinhcaf, Slain2, Slc25a14, Slc25a33, Slc41a1, Slc6a15, Slc9a6, Slco4a1, Smtn, Sntb2, Snx14, Sod1, Sox4, Sspn, Stil, Stk17b, Sugp2, Sulf1, Taf1c, Taf7, Tamalin,
Tcaim, Tgds, Thap12, Thap3, Thsd7a, Tia1, Timm17a, Tlr2, Tmco4, Tmem115, Tmem147, Tmem237, Tmem39a, Tmem63b, Tmem68, Tmx4, Tnfaip2, Tnfrsf19, Tor1b, Trim66, Ttll12, Ttll7, Tubgcp6, Txnrd3, Uap1,
Ubxn7, Ugt1a6b, Unc5b, Vcan, Vstm2a, Wdr13, Wnt9a, Xkr6, Ybx3, Zbtb39, Zdhhc14, Zdhhc17, Zdhhc18, Zdhhc24, Zfp12, Zfp185, Zfp189, Zfp251, Zfp35, Zfp637, Zfp661, Zfp758, Zfp791, Zfp961, Zik1

Study: GSE157891
